Set: CPC012 HCC515 6H-BRD-A41250203-10.0
Species: Homo sapiens
Database: Enrichr library LINCS L1000 Chem Pert
Set type: genes differentially expressed after treatment with a drug or compound
Resource: https://clue.io/

Up-regulated or higher (43):
ADRA1A, AKAP8L, APMAP, BFSP2, BPESC1, CAPZA2, CORO1A, CRKL, CUL5, EDEM3, EID1, FSTL3, GNAT1, HCG4B, HEBP2, HLA-DRA, HSP90B1, IL16, IL1R2, ITGB4, KCNA6, LMAN1, LOC644450, LSM14A, MAP2K2,
MARS1, MBNL1, MEIS3P1, MIS18A, MT1G, MTMR7, NBR1, NCR3, PHGDH, PLXNA1, PPP1R14D, PRY, PTK2B, PTMA, RFX1, UTP14A, XK, ZNF586

Down-regulated or lower (39):
ABCA6 ABHD17A AKR1C1 AQP1 ARFGAP1 ARHGAP33 ARID5B ASMT BAD BCLAF1 BLMH CALM1 CAPN9 CARMIL1 CCL5 CRYZ CTNNA1 EHMT1 EMC7 FOXM1 GPR137 HBB IARS2 ID2 JADE2
KDELR2 KEAP1 KYAT3 LRP10 MMP2 NMT1 PPIE PPP2R5D TBP TLE1 TP53BP2 UBE3C ZNF862 ZSCAN12
